pertuzumab DB06366 human GSE31432 sample 3124
Homo sapiens, Enrichr library Drug Perturbations from GEO

Study: GSE31432
Set type: genes differentially expressed after treatment with a drug or compound
Resource: http://www.ncbi.nlm.nih.gov/geo/

Up-regulated or higher (291):
ACTB ACTG1 ACTN1 ADGRG1 ADIRF ADM AGO2 AHCY AKR1B1 AKR1C3 ALDOA ALDOC ALKBH5 AMY1C ANXA2 ANXA5 APRT ARPC3 ATP5F1B ATP5F1EP2 BAG3 BANF1 BGN BHLHE40 CARM1
CAVIN1 CCNA1 CCNI CD151 CD44 CD70 CD81 CDC20 CDC26 CDC37 CDC42EP4 CDH1 CEBPB CEBPD CEBPZ CFL1 CIB1 CKS2 CLDN1 CLIC1 CLIC6 COL17A1 COL3A1 COL5A2 COX17
COX5A COX5B COX7A2 COX7B CSNK2B CSRP1 CSTB CTHRC1 CTNNA1 CTSB CUEDC1 CXCL8 CYB5R3 CYBA DDOST DEPTOR DERA DNAJA1 DNAJA3 DNAJB11 EBNA1BP2 EEF1A1 EEF2 EFHD2 EGR1
EIF3E EIF3F EIF4A1 EIF4H ENO1 F2R F3 FAM120A FAM50A FEM1A FGFBP1 FGL2 FHL2 FLOT2 FOXC1 FSCN1 FTL GADD45A GLRX5 GMDS GNAS GNB1 GPI GPX2 GPX4
GSTO1 GSTP1 H3-5 H3P6 H4C3 HCP5 HSP90B1 HSPA1A HSPA1B HSPA8 HSPB1 HSPH1 IER3 IFITM1 IFITM2 IFITM3 IFNGR1 IFT38 IL32 IMP4 INPP1 ITM2B ITPRIPL2 JUN KRT17
KRT19 KRT5 KRT6A KRT8 LAMC2 LAMP1 LASP1 LEPROT LGALS1 LIPG LITAF LYN MANF MAPKAPK3 MARCKSL1 MDH2 MFGE8 MICOS13 MIF MLPH MMP10 MRPL15 MRPL36 MRPL37 MSN
MT1A MT2A MYC MYH9 MYL12B NAPRT NBPF9 NDFIP2 NDRG1 NDUFA8 NDUFS5 NDUFS8 NFKB1 NFKBIA NHERF1 NME1-NME2 NOL7 NOP10 NRIP3 NUCB1 NUDC OAZ1 P4HB PABPC1 PCBP1
PGAM1 PGK1 PIK3R2 PLAU PLIN3 PLOD1 PNPO POMP PRDX5 PRNP PSAP PSMA5 PSMA6 PSMB10 PSMB2 PSMB6 PTBP1 PTHLH PTPN1 PTTG1 PUF60 RAB5IF RACK1 RBBP8 RHOQ
RIN2 RNA28S5 RNASET2 ROMO1 RPL12 RPL17 RPL18 RPL18A RPL21 RPL27 RPL30 RPL36 RPL6 RPLP0 RPLP2 RPP21 RPS11 RPS12 RPS15 RPS15A RPS16 RPS17 RPS2 RPS20 RPS3
RPS9 RPSA RSL24D1 RSPRY1 RXYLT1 S100A10 S100A11 S100A16 S100A2 S100A3 SDF2L1 SDHB SEPTIN9 SERPINA1 SERPINA3 SERPINB5 SFN SLC20A1 SLC7A5 SLC7A5P2 SLPI SMS SNAR-A1 SNORD13 SNRPB
SNRPD2 SNX3 SPINT2 SRSF2 SSU72 SUCNR1 TAGLN2 TBCA TECR TENT5A TFF3 TFRC TIMP1 TKT TM4SF1 TMED3 TMSB10 TMSB4X TNFRSF21 TOMM40 TP63 TPM2 TRIR TRMT112 TSPO
TUBA1C TUBB4B TXLNA TXN UBB UBE2M UQCRFS1 VASN VCP VIM VPS37C WBP2 XBP1 YBX3 YWHAH YWHAQ

Down-regulated or lower (309):
MBD4, TRIM2, RPL37A, IL18, CNDP2, MYL6, THAP12, DYNC1LI2, LILRB3, SEPTIN2, COQ2, GLO1, RIPK2, GJC1, TM9SF2, TMEM106C, DCP2, REEP5, INIP, KHDC4, PIGY, BUB3, RDH11, PCNP, SLC25A4,
SAMM50, ZNF395, OAF, ALS2, HSD17B7, COPB1, HOXB8, HERC6, TMEM179B, LOC613037, ARL6IP1, MFAP5, PHGDH, CYB5B, TOX2, H2AZ1, ERAP2, DNAJC8, TTC3, MRPS35, IFI27, CETN2, RPS10, HSPA9, IFI6,
NCAPG, DENND5A, SLC16A12, LIMCH1, MARCKS, LDHA, SAT1, NUCKS1, NLRP8, PCLAF, ATP5F1A, XPNPEP3, CALM1, MAGT1, ADGRG2, SCARB2, SHCBP1, ZNF14, POLE3, TRIM44, PAICS, APP, HMGN1, HMGN2, LAMA5,
SET, SRSF6, CENPF, RPL5, FDFT1, VMA21, GGA1, EEF1G, HOXB5, MMP7, FERMT2, AIRE, PFN2, STX16, ARHGEF10, TUBB, CPNE3, CCDC146, SSR1, RNF150, ROCK2, RN7SL1, EIF4A2, ZNF512, MSH3,
PDE4C, YJU2B, PLEKHA1, KAT2A, ABLIM1, LAMC1, ANP32B, RPL3, SERPINE2, ADSL, MCUB, NONO, TXNDC12, AP3B1, VDAC1, RPS14, EZR, RPL31, ZNF207, DDIT4, CLEC2D, SLC25A51, TCAF1, GJA1, CALM2,
RPL13AP3, TUBA1A, NRDC, PEBP1, API5, ANXA1, SRRM2, TMEM267, PCMT1, HMGCR, CHCHD2, TXNIP, GMFB, PLAAT3, MGST3, AOC4P, SPIRE1, ZNF69, RPL15, ATP6V1A, IDO1, LDHB, PSMB3, ILF2, PTBP3,
COX7C, RPS18, RPL35, UBA52, AGAP6, RAB31, HYPK, RPL11, PPP1CC, HDAC2, PGRMC1, PNPT1, ERH, NUP160, TPD52L1, RBX1, OGA, DDIT4L, ZBTB33, TMBIM6, SH3GLB2, VEZF1, UGDH, PSAT1, COXFA4,
GABPB2, XIST, DGCR6, RPL38, TUBA1B, TOMM20, PNN, VCAN, SRSF5, HOXB7, RPS29, DARS1, PSMB1, OCIAD1, ODC1, EIF4G2, NUCLEOLIN, VAV3, ANKRD10, NARS1, RAB5B, TACC1, ARGLU1, IGFBP3, SGSM2,
PAM, MAT2A, TUG1, KPNB1, NBN, GHITM, COX4I1, RBBP9, GRSF1, ALCAM, RPS6, PTEN, QPRT, ZBTB20, FAU, CCDC14, HMGCS1, HINT1, ST13, BTAF1, WDR19, TRAM1, HERC5, TAF15, STC1,
MCM8, FAT1, VDAC3, POLR2G, PFDN5, MCM3, RPS27A, SCD, GOLGA8B, ZNF549, RTRAF, FARSB, LAPTM4B, CALB1, APOE, SRP9, RPL24, ECT2, CNN3, S100A4, RPL13AP20, TOMM34, SLC35A1, DDX51, PPT1,
SLFN11, FNBP4, MYL6B, PSMD7, SPCS1, RABAC1, NSMCE4A, HTRA1, FRG1, BEX3, JUND, SUZ12, XTBD1, RPL32, PGRMC2, YWHAB, ZNF721, PNP, MYL12A, TMEM258, CYP1B1, LRRC74BNL, SOD1, AP1S2, AKR1D1,
STK36, GNS, ALPP, PGD, ZNF486, MAPRE1, RPS24, ECHDC2, PKD2, TMEM123, TMEM74B, PDK3, CMC2, PPA2, SEC61A1, ESYT2, ATP1B1, ZMPSTE24, ATP6AP2, IDO2, APEX1, HECTD1, RPS23, TOP2B, XPO1,
CD24, ALDH7A1, DHX32, LOC729603, SPP1, ZNF394, WASHC1, SC5D, PRC1
